Organism: Homo sapiens
Source: Harmonizome dataset NIBR DRUG-seq U2OS MoA Box Gene Expression Profiles
Set type: drug perturbation
Association: gene-drug perturbation associations by differential expression of gene following drug perturbation
Measurement: gene expression by RNA-seq

Increased expression (46):
C19orf33, FAU, RPS21, GUK1, TMSB10, UBC, RPLP1, RPS29, RPS15, RPL38, SSR4, RPLP2, ATP6V0B, RPS5, TIMP1, UBA52, RPS19, RPS10, RPL27A, RPS3, RPS9, RPL18, COX6B1, COX5B, ROMO1,
NDUFAF3, RPL37, MRPL52, RPL36, RPL28, LGALS1, C12orf57, CKB, MZT2B, POLR2L, RPL39, APOBEC3B, MYL12B, UQCRQ, TIMM17B, ELOB, GSTP1, MYL2, PFDN5, RPS27A, TMEM160

Decreased expression (30):
NFKBIA, LRRC37B, RXYLT1, RPL11, SAV1, SPG21, TARDBP, HINT3, HRNR, CMTM3, ESYT1, RBPJ, YBX1, FHL2, SALL2, REPS1, RBFOX2, NCBP2AS2, PPM1G, UBAP2, RNF11, ALDH9A1, ZSWIM1, RHNO1, TNNC1,
FRMD5, EIF3B, SUPT16H, IFNGR1, FAM241B

Gene set: AE-18-RD27_10uM
Dose=10uM, 2-Methoxy-4-amino-5-chlorobenzoic acid 2-(diethylamino)ethyl ester, 5-HT4 and 5-HT3 antagonist targeting HTR4, HTR3B, HTR3C, HTR3D, HTR3E (Novartis, 5191)
Link: https://pubchem.ncbi.nlm.nih.gov/compound/5191
